Organism: Homo sapiens
Source: Harmonizome dataset LINCS L1000 CMAP Signatures of Differentially Expressed Genes for Small Molecules
Set type: small molecule perturbation
Association: gene-small molecule associations by differential expression of gene following small molecule perturbation
Measurement: gene expression by L1000 assay

Increased expression (58):
- ICAM1 (intercellular adhesion molecule 1)
- CYP1B1 (cytochrome P450 family 1 subfamily B member 1)
- HOPX (HOP homeobox)
- MAOA (monoamine oxidase A)
- PDLIM2 (PDZ and LIM domain 2)
- TGFBR3 (transforming growth factor beta receptor 3)
- MUC1 (mucin 1, cell surface associated)
- MKNK2 (MAPK interacting serine/threonine kinase 2)
- KRT7 (keratin 7)
- CCL5 (C-C motif chemokine ligand 5)
- CXCL14 (C-X-C motif chemokine ligand 14)
- DCN (decorin)
- TSC22D3 (TSC22 domain family member 3)
- AKR1B1 (aldo-keto reductase family 1 member B)
- TSPYL5 (TSPY like 5)
- TUBB2A (tubulin beta 2A class IIa)
- E2F2 (E2F transcription factor 2)
- HSPB8 (heat shock protein family B (small) member 8)
- CCN3 (cellular communication network factor 3)
- GPX3 (glutathione peroxidase 3)
- RELB (RELB proto-oncogene, NF-kB subunit)
- SOBP (sine oculis binding protein homolog)
- CPE (carboxypeptidase E)
- 1060P11.3
- SERPINF1 (serpin family F member 1)
- HOXC10 (homeobox C10)
- THBS4 (thrombospondin 4)
- ADGRG1 (adhesion G protein-coupled receptor G1)
- CYP1A1 (cytochrome P450 family 1 subfamily A member 1)
- AQP3 (aquaporin 3 (Gill blood group))
- CDC42EP3 (CDC42 effector protein 3)
- FZD2 (frizzled class receptor 2)
- HOXC6 (homeobox C6)
- EPHX1 (epoxide hydrolase 1)
- APOD (apolipoprotein D)
- FLNA (filamin A)
- TUBB2B (tubulin beta 2B class IIb)
- POSTN (periostin)
- GADD45B (growth arrest and DNA damage inducible beta)
- EFEMP1 (EGF-like fibulin extracellular matrix protein 1)
- TGFA (transforming growth factor alpha)
- CDC25B (cell division cycle 25B)
- OASL (2'-5'-oligoadenylate synthetase like)
- GABRP (gamma-aminobutyric acid type A receptor subunit pi)
- TAGLN (transgelin)
- MICB (MHC class I polypeptide-related sequence B)
- SIX2 (SIX homeobox 2)
- CCN2 (cellular communication network factor 2)
- KYNU (kynureninase)
- DUSP1 (dual specificity phosphatase 1)
- S100A10 (S100 calcium binding protein A10)
- CRISPLD2 (cysteine rich secretory protein LCCL domain containing 2)
- LGALS1 (galectin 1)
- CCN1 (cellular communication network factor 1)
- MYL9 (myosin light chain 9)
- COL3A1 (collagen type III alpha 1 chain)
- SPIB (Spi-B transcription factor)
- CHST2 (carbohydrate sulfotransferase 2)

Decreased expression (73):
- MYH10 (myosin heavy chain 10)
- EPHB2 (EPH receptor B2)
- KDELR3 (KDEL endoplasmic reticulum protein retention receptor 3)
- CXCL8 (C-X-C motif chemokine ligand 8)
- PFKL (phosphofructokinase, liver type)
- FIS1 (fission, mitochondrial 1)
- MAP7 (microtubule associated protein 7)
- SLC2A3 (solute carrier family 2 member 3)
- FUT8 (fucosyltransferase 8)
- PDZRN3 (PDZ domain containing ring finger 3)
- ARL4C (ARF like GTPase 4C)
- VGLL4 (vestigial like family member 4)
- TIAM1 (TIAM Rac1 associated GEF 1)
- LEF1 (lymphoid enhancer binding factor 1)
- SRGN (serglycin)
- CD200 (CD200 molecule)
- TRAF5 (TNF receptor associated factor 5)
- LAMA3 (laminin subunit alpha 3)
- ZMIZ1 (zinc finger MIZ-type containing 1)
- GSTP1 (glutathione S-transferase pi 1)
- CARMIL1 (capping protein regulator and myosin 1 linker 1)
- GPX1 (glutathione peroxidase 1)
- CA12 (carbonic anhydrase 12)
- GATA6 (GATA binding protein 6)
- SOX4 (SRY-box transcription factor 4)
- EVL (Enah/Vasp-like)
- GRB10 (growth factor receptor bound protein 10)
- ANO10 (anoctamin 10)
- IGKV4-1 (immunoglobulin kappa variable 4-1)
- SRC (SRC proto-oncogene, non-receptor tyrosine kinase)
- STEAP1 (STEAP family member 1)
- TOX3 (TOX high mobility group box family member 3)
- ITGA6 (integrin subunit alpha 6)
- LYZ (lysozyme)
- EFNB2 (ephrin B2)
- ASCC3 (activating signal cointegrator 1 complex subunit 3)
- TFF1 (trefoil factor 1)
- GPC4 (glypican 4)
- CERS6 (ceramide synthase 6)
- MUC5B (mucin 5B, oligomeric mucus/gel-forming)
- ATP9A (ATPase phospholipid transporting 9A)
- HEPH (hephaestin)
- FAM171A1 (family with sequence similarity 171 member A1)
- PGK1 (phosphoglycerate kinase 1)
- TFF3 (trefoil factor 3)
- IGHM (immunoglobulin heavy constant mu)
- LGR5 (leucine rich repeat containing G protein-coupled receptor 5)
- ITGB4 (integrin subunit beta 4)
- LAPTM5 (lysosomal protein transmembrane 5)
- GSTO1 (glutathione S-transferase omega 1)
- JCHAIN (joining chain of multimeric IgA and IgM)
- S100A9 (S100 calcium binding protein A9)
- GALNT12 (polypeptide N-acetylgalactosaminyltransferase 12)
- HSPA2 (heat shock protein family A (Hsp70) member 2)
- HSPA1A (heat shock protein family A (Hsp70) member 1A)
- MME (membrane metalloendopeptidase)
- HP (haptoglobin)
- CHI3L1 (chitinase 3 like 1)
- AGR2 (anterior gradient 2, protein disulphide isomerase family member)
- CD69 (CD69 molecule)
- HK2 (hexokinase 2)
- S100A8 (S100 calcium binding protein A8)
- TFRC (transferrin receptor)
- MYRF (myelin regulatory factor)
- RPS11 (ribosomal protein S11)
- GALNT7 (polypeptide N-acetylgalactosaminyltransferase 7)
- ACKR3 (atypical chemokine receptor 3)
- LCN2 (lipocalin 2)
- ID4 (inhibitor of DNA binding 4)
- AUTS2 (activator of transcription and developmental regulator AUTS2)
- MYC (MYC proto-oncogene, bHLH transcription factor)
- XBP1 (X-box binding protein 1)
- DDIT4 (DNA damage inducible transcript 4)

Set: BRD-K08714182_SERICETIN DIMETHYL ETHER_HCC515_24.0_h_10.0_um
